Thpok-Deficient Lcmv-Specific Retroviral Transduction GSE130475 3
Mus musculus, Enrichr library RNAseq Automatic GEO Signatures Mouse

Study: GSE130475
Set type: genes differentially expressed between conditions of a GEO RNA-seq study

Up-regulated or higher (250):
1700048O20Rik, Abcc3, Abhd15, AC125149.3, AC132444.2, AC132444.4, AC133103.2, AC133103.6, AC168977.1, AC168977.2, Acadl, Acss2, Actn2, Adam8, Adamts14, Aldh2, Anxa1, Ap2a2, Ap3s1, Apol10b, Apol7e, Apol9a, Arhgef16, Arl4c, Armc7,
Asns, Atp10a, Atp5mg, Atp8b4, Atrnl1, Axl, B4galt5, Bbc3, BC035044, BC064078, Bst2, C1qtnf6, Ca5b, Cacnb3, Calhm6, Camk2b, Capn3, Card19, Card6, Ccdc162, Ccl5, Ccr2, Ccr5, Ccr6, Cd164,
Cd226, Cd47, Cd68, Cd7, Cd80, Cd86, Cd96, Cdk5rap1, Cercam, Chchd1, Chd9, Cish, Cnbd2, Ccr4, Coxfa4l3, Crtam, Crybb1, Csprs, Ctla2a, Ctla2b, Ctsw, Cyp2s1, Cyp4f16, Cyria, Dglucy,
Dhrs13, Dhrs3, Dkkl1, Dnaaf5, Dnajc15, Dse, Dyrk3, Ebi3, Edem1, Efcab7, Efhd2, Eif4e3, Emb, Emp1, Eno1b, Enpp4, Eomes, Epas1, Epsti1, Ero1a, Esm1, Eya2, F2rl3, Fgl2, Focad,
Gabarapl2, Gbp2, Gbp3, Glipr1, Glrx, Gm12250, Gm12253, GM13225, Gm15433, Gm2619, Gm2a, Gm5575, Gm7582, Gm7609, Gnb1, Gng10, Gpc1, Gpr160, Gpr34, Gpr65, Gpr68, Grina, Gsto1, Gvin-ps2, Gzma,
Gzmk, Gzmm, H2-Q10, Hid1, Hk2, Ica1, Id2, Ifi47, Ifit1bl1, Ifit2, Ifitm1, Ifitm2, Ifitm3, Il12rb1, Il18bp, Il2ra, Irgm2, Itgam, Itgax, Itgb3, Jaml, Kif1b, Klrc2, Klrc3, Klrg1,
Klrk1, Lmna, Lrrk1, Ltf, Lxn, Ly6a2, Ly6c1, Ly6g5b, Lypd6b, Lztfl1, Mapkapk3, Me3, Med12l, Mgarp, Mical2, Mid1ip1, Mprip, Myo1e, Nacc2, Naip2, Ncald, Ncf1, Ncf4, Nhsl2, Nlrp1a,
Nmral1, Nod1, Npc2, Ogfrl1, Ostf1, Padi2, Pald1, Parp12, Pcdhga8, Pcdhgc3, Pdlim1, Phf11a, Phf11b, Plac8, Plekhf1, Plxnd1, Ppp3ca, Prf1, Prss16, Prss30, Psmb8, Rcbtb2, Ret, Rpl41, Rtkn,
Samd3, Scpep1, Selenon, Selplg, Sema4a, Serpina3g, Serpinb1a, Serpine2, Sestd1, Slc27a4, Slc2a3, Slc35g1, Slc39a6, Slc49a4, Slc52a3, Slpi, Smap2, Smpdl3b, Snai3, Soat2, Acat2, Sord, Sp100, Sp140l2, Spag16, Spata6,
Sptssa, St6galnac1, Stom, Stx1a, Sytl3, Tagln2, Tbxa2r, Tex11, Tgtp2, Tlr6, Tnfrsf14, Tppp3, Trat1, Trbv13-2, Trib3, Trp53i11, Tsc22d3, Tspan31, Ubiad1, Ugcg, Vwa3b, Wdr95, Zbed3, Zcchc18

Down-regulated or lower (250):
Abca3 Abcb9 Abtb2 Adk Aff1 Aff3 Angptl2 Ankrd46 Apc Apoe Arap2 Arglu1 Arhgap4 Arnt2 Arrb1 Asap1 Asb2 Ass1 Atp11c Atp1a2 Atp1a3 Atp9a Baz1a Baz2b Bltp1
Bmf Cacna1d Cand2 Casp3 Cbarp Ccdc28b Ccdc91 Ccr8 Cd109 Cd200 Cd5 Cd6 Cd81 Cdip1 Cemip2 Clec2i Clk4 Cmya5 Coro2b Cpeb1 Cracr2a Crppa Csf1 Ctsb Daglb
Ddi2 Decr1 Dennd2d Dgkd Dnmt3a Dnmt3b Dus2 Dusp2 Eea1 Egr1 Egr2 Ehd3 Elk4 Eml5 Epb41l2 Ephx1 Erdr1x Ets1 F2rl1 Fam168a Fam8a1 Farp1 Fgf13 Gem Gm11346
Gm2011 Gm6741 Gpat3 Gpm6b Gpr155 Gpr174 Grhl1 Gxylt1 H2-Ob H2-Q2 H2-Q7 H4c17 Hdac5 Hip1 Hivep2 Hivep3 Hspa1a Hspa1b Icos Ier2 Igf2bp3 Ighd Ighg2c Igkv6-15 Ikzf2
Il1rl1 Il21 Il3ra Ipcef1 Irag2 Itih5 Itm2a Itpripl2 Izumo1r Jarid2 Kdm2b Klc3 Klf12 Klra3 Klrb1c Klrb1f Klrc1 Ktn1 Lax1 Lbh Limd2 Lmbrd1 Lrig2 Maf Malt1
Map1b Matn2 Lpcat4 Med13 Mmd Myb Myo1c Nab2 Nat10 Nfat5 Nfatc1 Nfe2 Nfkbiz Ngly1 Nisch Noct Nr4a1 Id3 Otud7b Ovgp1 P2rx7 Pacsin1 Padi4 Pdcd1 Pdcd1lg2
Pikfyve Pink1 Pip4k2a Pitpnm2 Pkn3 Plekhg2 Plk3 Pnisr Pnldc1 Podnl1 Poglut3 Ppp1r16b Prag1 Prg4 Prkca Prkch Ptpn5 Ptpn6 Ptpn7 Rab6b Rabgap1l Raf1 Ralgps1 Rap2b Rapgef5
Rasa1 Rasgef1a Rc3h1 Renbp Rgs10 Rgs2 Rnase4 Zfp36 Rnf2 Rnf213 Rnf43 Rreb1 Sack1g Sccpdh Sec14l1 Sell Sema3a Sema7a Sla Serpinb9b Sgip1 Sh2b3 Sh3gl3 Slc38a6 Slc5a3
Slc9b2 Slco1a6 Smg6 Smpdl3a Snx2 Snx30 Sostdc1 Sptb Srfbp1 St13 St6gal1 Synpo Sypl1 Tacc2 Tet2 Tet3 Tgfb3 Thy1 Tigit Timp2 Tmem131l Tmem86a Tnfaip3 Tnfrsf13b Tnfrsf9
Tox Traf3 Treml2 Trim8 Trps1 Trrap Tsc1 Ttc3 Ubr5 Urb2 Usp53 Utrn Wdfy2 Wdr26 Xlr3b Zan Zap70 Zbtb7b Zfp318 Zfp36l1 Zfp467 Zfp619 Zfp831 Zfpm1 Zmym6
